# CRCGN013_HEPG2_24H:I12

Organism: Homo sapiens
Source: Harmonizome dataset Carcinogenome Chemical Perturbation Carcinogenicity Signatures
Set type: small molecule perturbation
Association: gene-small molecule perturbation associations by differential expression of gene following small molecule perturbation
Measurement: gene expression by L1000 assay

3-nitropropanoic acid 0.68 um perturbation at 24 h in HEPG2 (Carcinogenome)

Increased expression (15):
LCN2, RRS1, ABCC5, P4HTM, ETS1, BPHL, IKBKE, CHN1, HLA-DRA, HERC6, CCNF, INSIG1, MMP1, TREM1, KIFBP

Decreased expression (15):
SLC5A6, YTHDF1, OXA1L, PPP2R5E, ZMIZ1, TOR1A, ST6GALNAC2, TCTN1, FASTKD5, CAB39, GDPD5, MAPK13, HEATR1, BLCAP, IARS2
